# Lidocaine (hydrochloride)_hTERT-HPNE

Organism: Homo sapiens
Source: Harmonizome dataset Tahoe Therapeutics Tahoe 100M Perturbation Atlas
Set type: drug perturbation
Association: gene-drug perturbation associations by differential expression of gene following drug perturbation
Measurement: gene expression by RNA-seq

Lidocaine (hydrochloride) perturbation in hTERT-HPNE cell line (Tahoe Therapeutics)

Increased expression (100):
SERPINE1 COL6A3 FN1 NALF1 INHBA COL1A1 NAV1 MYO10 TRIO COL6A2 CD44 MAP4K4 GLIS3 ACTG1 WNT5A MYH9 FRMD4A CALD1 LAMC1 EXT1 CD59 ASPH ADGRB3 TGFBI HIPK2
TFPI DCBLD2 LOC112694756 PLOD2 VCL VIM MAML2 SPARC COL5A3 SMAD3 LPP LOX PALM2AKAP2 FNDC3B EMP1 ITGA2 PDE3A PPFIBP1 LTBP1 AHNAK DSPP CAVIN1 COL1A2 PITPNC1 EGFR
DST SPTBN1 ANXA2 MACF1 TPT1 TIMP1 GAPDH ITGB1 FLNA MARCKS LDHA CALU MED13L FBN1 COL4A2 DYNC1H1 SEPTIN9 ARHGAP24 ANKRD28 PLEC MICAL2 CLIP2 EEF2 LIMS1 ZSWIM6
FAT1 ITGA3 FOXP1 CDK6 IGFBP7 PRSS23 STARD13 NRP1 ATP2B4 HMGA2 JAK1 CAV1 ACTN1 ZBTB38 HIVEP2 PDLIM5 COL3A1 PTPRG ABL2 AKAP13 HLA-B ABI3BP AGAP1 ITGAV SLC38A2

Decreased expression (100):
ADAMTS6 HSPA5 HSP90B1 NDRG1 MMAB CXCL8 MMP1 MMP12 P4HB GOLGA4 SGIP1 TMSB10 ZNF292 ERO1A FAM13A PHLDA1 BNIP3L NCKAP5 NGLY1 NAMPT GBE1 AFF3 FTH1 RBPJ SAMD3
KCNMA1 TMEM158 COL6A1 AKAP12 HILPDA ADM ARF4 MAML3 MDM2 SRP54 TMEM165 FTL USP3 FRMPD4 ENO2 SUCO ATP13A3 NPTX1 FMNL2 SLC2A3 SEMA5A PFN1 S100A9 PGM3 UBA6
HNRNPC RPS19 EGR1 ELL2 MRPS6 CANX FGF5 SLC8A1 RNF145 PRKRIP1 ZFP36L1 FGFR1 HELZ REV3L ARHGAP21 KMT2A PLAG1 MAP1LC3B TFG P4HA1 ANKRD12 GLRX LMAN1 CIRSR FOSL1
PRELID2 NR4A3 YEATS2 ATF4 STC2 DTNA MORF4L2 VEGFA HSPB6 COG6 OS9 PDIA3 SEC61A1 HNRNPDL TMF1 DNER FST ACBD3 BNIP3 RAI1 FAM219A PIK3C2A CD109 CCNL1 MON2
